MGS391 Human biceps female after 12wk resistance training 24h post acute exercise v unexercised GSE24235
Homo sapiens, Enrichr library SysMyo Muscle Gene Sets

Study: GSE24235
Set type: genes differentially expressed in disease samples or models against controls
Resource: http://sys-myo.rhcloud.com/

Up-regulated or higher (5):
ADGRB3-DT, ADGRL2, ARMCX2, CAVIN3, FAM216A
